Set: LPA2 HCT116 knockdown GSE67931
Species: Homo sapiens
Database: Enrichr library RNA-Seq Disease Gene and Drug Signatures from GEO
Study: GSE67931
Set type: genes differentially expressed between conditions of a GEO RNA-seq study
Resource: http://www.ncbi.nlm.nih.gov/geo/

Up-regulated or higher (498):
PALLD, MFGE8, PHLDB2, MYADM, RPL10A, LRRK1, MORF4L2, CD55, FURIN, PER1, CCDC124, JUN, RPL22, ADM, TES, RPL35A, RPL19, PLOD2, DHCR7, RARA, SMIM3, MGAT4B, TMA7, SCNN1A, SSR4,
DKK1, FAU, DOT1L, ARPC3, SSH1, ILF3, SLC3A2, RNF40, RPL6, DAPK3, HLA-C, RPL13, LAMP1, PCSK9, LGALS3BP, PDIA6, SEMA4B, KDM3A, ARL4A, APLP2, LAPTM4A, MAML1, ITM2C, ZNF598, IRS1,
LMAN2, WNT16, RPLP2, HMGA1, BCL9L, DSC2, PYCR1, GEM, YWHAZ, CHD3, PDIA3, CXCL16, CLDND1, CYP51A1, CNN2, EGLN1, FOSL2, RNPS1, TPT1, CA9, RPS15, KRT8, SF1, MT-ND2, DPP7,
RPS20, TNFRSF12A, ST14, CCDC47, MAT2A, TIMP1, SAMD1, VEGFA, TPI1, FAM3C, RPSA, HMGCS1, GANAB, EPN1, PLXNB2, RABL6, PHLDA2, BZW1, TPM2, PDP1, CHD2, CPOX, RPL30, TMEM123, HSPA1B,
TULP3, PRKCSH, RPS21, TOMM20, HLA-B, RPS19, ENO1, SREBF2, ASPH, ETS2, STX16, LAMB3, CRABP2, ATF4, GPRC5A, SQSTM1, AP000769, FKBP10, RPS27A, AREG, H1-0, ATP6AP1, ERO1A, SCG2, DDX18,
ZYX, RNF141, CTSA, SREBF1, SDF4, LINC03040, ACADVL, EIF3C, RPL14, HHLA1, SLC25A23, RPS5, UTRN, PDIA5, MVD, IRF2BP2, CANX, PDE4B, ETFB, TMED10, RPS28, RPS6, SKI, IER2, DDOST,
HDGF, LGALS3, RPN1, RPS14, PHLDA1, CNOT12, SC5D, ERF, RPL41, MT1E, GOLGA8A, SYBU, FHL2, OS9, RPS7, OGFR, NR1D1, RAP2B, RPL17, PRDX4, GNL3, ABHD14B, FAM162A, C8orf33, ATF3,
GRN, CTSB, YIPF2, NBL1, PLEC, TXNRD1, CD9, MSRB3, PDK1, CHD7, EIF4EBP1, MKNK2, KDELR2, SRP14, HLA-A, RPL9, WLS, ZNF706, WDR45B, SSR1, BUD23, PDZD8, HK2, SLC16A3, RPL4,
RPL11, APMAP, MTDH, MT-ND4L, ERGIC3, CCNL2, PFN1, EIF3E, BNIP3L, UFM1, BSG, GADD45A, SRSF9, EIF3L, SOCS6, HDLBP, RPL23AP42, EIF3H, TSC22D1, CDV3, IL18, STK39, PTP4A1, LAMC2, RPL10,
MAL2, ITPRID2, EIF4B, FSCN1, S100A16, SRSF11, CSNK1D, RPS27, RPL7A, ZFP36, PIGT, B2M, KHSRP, MYC, HMGB2, FAT1, KRT10, NOP53, EPCAM, NOMO2, GNG5, GSR, RPS10, POLR2A, RPS25,
NPW, P4HB, UBA52, IFI6, TRAM1, GAPDH, MPP7, FKBP5, SQLE, KLF4, ACTG1, HSP90B1, RPL7, H1-10, IBTK, PDIA4, ITGA3, SLC38A2, TFRC, FKBP8, RPL18, WAC, LMNA, LAMC1, RPS11,
EEF1G, STX10, ALDOC, DHCR24, CAV1, RPS3, CYB5B, LRPAP1, RNF167, KRT19, TMED2, HMGCR, NR4A2, FDFT1, RPS15A, EIF1, STK35, FASN, PGAM1, RPL5, EGR1, FLNA, KRT18, MCL1, FOS,
HSPB1, RPS17, RPL18A, LONP1, ZBTB7B, ERP29, CD47, SPEN, RPLP0, RPL23A, SLC75A1, SHMT2, MTRNR2L12, MSMO1, ENO2, SCD, TIMM50, ELF3, RDX, CDC42EP1, SEMA3B, ATXN7L3B, NOB1, RPS18, DAZAP1,
TAGLN2, VMP1, SOX9, SMS, NOC2L, ARRDC3, NPEPPS, GNAS, RPL8, HMGA2, RPL23, MEF2C, RPS3A, CIBAR1, TMEM259, HNRNPC, TMED9, RSL1D1, DNAJB1, TBL1XR1, ACTB, S100A14, NECTIN3, NACC1, LSR,
RPS2, MVK, RPL27A, SUMF2, EPRS1, RPL38, CDK5RAP3, RPL26, TCF7L2, PLEKHG4, LMAN1, NAB2, FTH1, EEF1B2, TCERG1, STC2, IDI1, KRT14, LAPTM4B, COX7C, S100A6, SPINT2, GAA, RPL34, HTR7,
PRR13, PCDH7, MT2A, MT-ND4, TRIB1, PCSK5, TPBG, RDH11, STARD4, PLOD1, VGF, YARS1, TMBIM6, TMEM200A, PSAP, PNN, RPS13, EREG, BNIP3, COPS7A, TUFT1, RSL24D1, MIF, KMT2E, TENT5A,
ARL6IP1, ANGPTL4, MTRNR2L1, PTMA, ARF1, LTBP3, EIF3F, ERRFI1, ACAT1, SLC7A5, GPI, ANXA10, DSG2, PPIB, CAV2, PRDX5, AKAP12, SLC35E1, P4HA1, MYDGF, ATN1, HS3ST1, SRF, DUSP5, CTBS,
LENG8, RPS8, CRIP1, SERPINE1, MMP7, JUNB, CCN1, BCOR, ANKRD11, HSPA5, MAN1A1, SFPQ, VAPA, MTRNR2L8, TSPAN1, MALL, RPS16, DDX60L, NT5E, RPL36, MT-CYB, GNAI1, FOSB, RPS29, DVL1,
EEF2, FTL, ZFP36L1, NR4A1, VWA1, ZNF385A, EEF1A1, RPL3, CALR, CD44, RPN2, PLD3, COL1A1, LRRC75A, MTAP, PHB2, PPT1, AC010970, NOP2, NOMO1, DSC3, DDIT4, HSP90AA1, INSIG1, MT-ND1,
ANKRD19P, BHLHE40, RPL27, LDHA, KDELR1, CSRNP1, ACSL3, IGFBP2, SMN1, FOXK2, RPL21, RBM12B, TPM4, SDC4, JUND, CLDN4, ADIPOR2, RPL9P8, RPL29, SLC39A7, COL3A1, MIDN, HYOU1

Down-regulated or lower (496):
ABCA7, ABLIM1, ACAP3, ACOT7, ACTA1, ACTA2, ACTC1, ACTG1P12, ACTN1, ACTN3, ACTN4, ACTR2, ACTR3, ADAM19, ADAM9, ADAR, ADGRG6, AGO2, AGRN, AHCY, AHNAK, AL513122, ALCAM, ANKH, ANKRD40,
ANO1, ANO9, ANP32A, ANP32E, ANXA2, ANXA3, ANXA5, ANXA6, AOPEP, AP3S1, APEH, APOBEC3C, APP, ARAP1, ARF3, ARHGAP18, ARL4C, ARPC1B, ARPP19, ATG12, ATL3, ATP11A, ATP1A1, ATP2A1, ATP5F1A,
ATP5MC3, ATRX, AXIN2, AZIN1, BCAM, BCL2L1, BIK, BLTP2, BMP4, BRD3, BZW2, CALM1, CALM2, CAMK2D, CAP1, CAPN1, CAPRIN1, CASP7, CCDC14, CCDC50, CCND1, CCT2, CCT3, CCT4, CCT5,
CCT7, CD151, CD2AP, CDC42BPA, CDC42BPB, CDH3, CDK10, CENPF, CEP170B, CERK, CERS2, CFL1, CHD4, CHMP1A, CHPF, CKAP5, CKB, CKM, CLIC1, CLIP2, CLTC, CMTM6, CNTNAP3B, COL6A1, COL6A2,
COTL1, CPNE1, CPNE2, CPNE7, CPSF1, CPT1A, CRYAB, CS, CSDE1, CSTB, CTNNA1, CTNNB1, CUEDC1, CYFIP1, CYTH2, DAB2IP, DAG1, DAZAP2, DBN1, DCAF7, DCBLD2, DDAH2, DDR1, DDX17, DDX5,
DENND5B, DES, DLG5, DMKN, DMTN, DNAJA1, DOCK1, DPY19L1, DPYSL2, DSP, DST, DTX3L, DUSP6, DYNC1H1, DYNC1LI2, DYNLL2, EEF1A1P5, EEF1A2, EEF1D, EEIG1, EFNB2, EGFR, EIF2AK2, EIF2S3, EIF3A,
EIF4A1, EIF4A2, EIF4G1, EIF5, ENC1, EPS8L2, ESPN, EVPL, EWSR1, EXOC7, EZR, FHL1, FLII, FLOT2, FNBP1L, FOXC1, FXR1, GJC1, GLG1, GLS, GLUD1, GLUL, GMFB, GNAI2, GNB1,
GPCPD1, GSN, GSTP1, GTF2I, GTF2IP1, GTF2IP4, H2AZ1, H3-3A, H3-3B, HDAC2, HERC2, HIP1R, HIVEP3, HK1, HLA-E, HMGB1, HMGB3, HNRNPA0, HNRNPA2B1, HNRNPA3, HNRNPAB, HNRNPF, HNRNPH1, HNRNPL, HNRNPU,
HSP90AB1, HSPA8, HSPD1, HSPG2, HUWE1, ID1, ID3, IER3, IFI27, IFIT1, IFITM1, IFITM3, IGF2, IGFBP7, IL17RD, ILF2, INAVA, INF2, INPP4B, IQGAP1, ISYNA1, ITGB4, ITGB5, ITGB8, IVNS1ABP,
JAG1, JCAD, JPT1, JUP, KIF1C, KIFC2, KITLG, KLC1, KLF6, L1CAM, LA16C-3G11, LAMA5, LARGE2, LASP1, LDHB, LGALS1, LGALS9, LLGL2, LMNB1, LMNB2, LRBA, LRPPRC, LUC7L3, LY6E, MACF1,
MACROH2A1, MAP1B, MAP4, MAP4K4, MAPK1, MAPK3, MARCKS, MARCKSL1, MBNL2, MCM2, MCM7, MEGF6, MICAL1, MLEC, MORF4L1, MPRIP, MRC2, MSI2, MT-ATP6, MT-ATP8, MT-CO2, MT-CO3, MT-ND3, MT-ND5, MT-ND6,
MTA1, MTHFD1, MTPN, MTUS1, MVP, MYH1, MYH14, MYH2, MYH4, MYH7, MYL12A, MYL12B, MYOF, NACC2, NAP1L1, NAP1L4, NASP, NBEAL2, NCOR2, NCS1, NDUFB10, NEB, NET1, NFAT5, NFE2L1,
NIBAN2, NIPSNAP2, NONO, NPM1, NQO1, NR2F1, NSD2, NSMF, NTSR1, NUCKS1, NUCLEOLIN, OAS3, OAT, OAZ1, OBSCN, OSBPL10, OSBPL8, PABPC1, PAICS, PAM, PAPOLA, PAPSS1, PARP1, PARP10, PARP12,
PARP9, PDLIM5, PERP, PFKL, PFKM, PGD, PGK1, PKIB, PKM, PLEKHB1, PLEKHG5, PLK2, PLXNB1, PLXND1, PODXL, PPFIBP1, PPP1CC, PPP1R14B, PPP3CA, PRDX1, PRDX6, PRKACB, PRKAR1A, PRMT1, PRPF8,
PSMA1, PSMA2, PSMA4, PSMA7, PSMC5, PSMD1, PSMD12, PSMD14, PSMD2, PTGES3, PTK7, PTMS, PTPN12, PTPRF, PTPRS, PTTG1IP, PXN, PYGB, RAB11A, RAB3B, RAD21, RAN, RASSF3, RBBP4, RBM8A,
RBMX, RBP1, RCC2, RHOA, RHOB, RHOBTB3, RNF213, RNF43, ROCK2, RPA1, RPL13A, RPLP1, RRBP1, RTN4, RUNX1, RYR1, S100A10, S100A4, SACK1H, SAT1, SCRIB, SCRN1, SDC3, SEMA3C, SEMA6B,
SERINC2, SERP1, SETD5, SFT2D2, SH3GLB2, SHISA5, SHTN1, SINHCAF, SLC12A2, SLC25A3, SLC25A5, SLC2A1, SLC38A10, SLFN5, SMARCA1, SMC1A, SMURF2, SNRNP70, SOD2, SOX4, SPATA20, SPATS2L, SPTBN1, SPTLC2, SRSF2,
SRSF5, SRSF6, STAT1, STAT2, STIP1, STMN1, STMN3, SUMO2, SUSD2, SYNE2, SYT1, SYTL1, SYTL5, SZRD1, TACSTD2, TAF15, TAP2, TBCD, TEAD1, TFDP1, TIAM1, TIMP2, TLE5, TLN1, TMC6,
TMEM87A, TMSB10, TMSB4X, TNFSF18, TNFSF4, TNIK, TNNC2, TNNI2, TNNT1, TNNT3, TNRC18, TPM1, TPM3, TRAF7, TRIM14, TTN, TUBA1A, TUBA1B, TUBB, TUBB3, TUBB4B, TYMS, UBB, UBE2D3, UBE2Z,
UBR4, UNG, USP11, USP22, VARS1, VAT1, VCAN, VCP, VPS35, WDR6, WWTR1, XRN2, YBX1, YBX3, YWHAB, YWHAE, YWHAG, YWHAQ, ZBTB20, ZDHHC2, ZMIZ2
